Organism: Homo sapiens
Source: Harmonizome dataset Carcinogenome Chemical Perturbation Carcinogenicity Signatures
Set type: small molecule perturbation
Association: gene-small molecule perturbation associations by differential expression of gene following small molecule perturbation
Measurement: gene expression by L1000 assay

Increased expression (13):
UBQLN2 HERC6 NUDT9 P4HTM ST3GAL5 MOK ABCC5 TXNL4B LOC122526780 PIH1D1 PRKCH GPATCH8 TGFBR2

Decreased expression (11):
IARS2 ZNF586 ITGAE CD320 DHRS7 ZDHHC6 HSD17B11 EIF5 HMGCS1 TM9SF2 BUB1B

Gene set: CRCGN014_HEPG2_24H:D14
UnTrt perturbation at 24 h in HEPG2 (Carcinogenome)
